# Dmd Deficiency mouse GSE897 sample 907

Organism: Mus musculus
Source: Enrichr library Gene Perturbations from GEO
Set type: genes differentially expressed after knockdown, knockout, mutation or overexpression of the named gene
Resource: http://www.ncbi.nlm.nih.gov/geo/

Up-regulated or higher (203):
Acta1, Acta2, Actb, Actc1, Actg1, Actr3, Ahnak, Akr1a1, Alb, Aldoa, Angptl2, Ankrd1, Anxa2, Anxa5, Apoe, App, Arhgdia, Arl6ip5, Arpc2, Atp1b3, Atp2a1, Atp5mj, Atp6v0c, B2m, Basp1,
Bgn, Brk1, C1qa, C1qb, C1qc, Calm2, Casq1, Ccl9, Cd53, Cd63, Cd74, Cd93, Cdc42, Cdkn1c, Cebpa, Cfd, Cfl1, Ckb, Cltc, Cnn3, Col15a1, Col1a1, Col1a2, Col3a1, Col4a1,
Col4a2, Col5a1, Col5a2, Col6a1, Col6a2, Col6a3, Cox7c, Cpt1a, Crip1, Cstb, Ctsb, Ctss, Cyba, Dcn, Dnaaf10, Dynll1, Eef1a1, Eef1a2, Eid1, Eln, Emp1, Eno1b, Eno3, Erh, Fbln2,
Fscn1, Ftl1-ps2, Gamt, Gapdh, Gatm, Gm11847, Gnai2, Gpi1, H19, H2-Aa, H2-Ab1, H2-D1, H2-Eb1, H2-K1, H2-Q7, H3f3b, Hif1a, Hmgn1, Hp, Dap, Ifitm3, Igf2, Il10rb, Itgb1, Itm2a,
Itm2b, Jund, Mpp1, Laptm4a, Laptm5, Ldha, Lgals1, Lgals3, Lgmn, Lmna, Lmo7, Lrp1, Lum, Ly6a, Ly6e, Lyz2, Maged2, Map1lc3a, Marcks, Mef2d, Meg3, Mgp, Mmp12, Morf4l2, Mpeg1,
Mrpl18, Mt1, Mt2, Psap, Mup3, Mup5, Mup7, Myadm, Mybph, Myh3, Myh4, Myl1, Myl12b, Myl4, Nipsnap2, Nrep, Pdk4, Peg3, Pgk1, Plk3, Plp2, Pltp, Polr2l, Postn, Ppia,
Ppic, Prkaca, Prkar1a, Prnp, Psmc6, Ptma, Ptms, Ptp4a2, Pvalb, Rac1, Rbm3, Reep5, Rhob, Rhoq, Rpl3, Rpl41, Rplp0, Rps24, Rps28, Rrad, S100a11, S100a4, S100a6, Sat1, Scn1b,
Serpinb6a, Serpinh1, Spp1, Mup1, Sparc, Srsf5, Sypl2, Tagln2, Timp1, Tmem119, Tmem176a, Tmem176b, Tmod3, Tmsb10, Tmsb4x, Tnni1, Tpm2, Tspo, Tuba1a, Tuba1b, Tuba1c, Tubb5, Tubb6, Tyrobp, Ubb,
Vasp, Ybx1, Ywhaz

Down-regulated or lower (397):
Isca1 Prdx1 Fnta Acot13 Bsg Gm11353 Saraf Mapk14 Slc25a4 Gstp1 Dym Anxa6 Fasn Rps18-ps6 Mb Cyc1 Cebpb Rpl6 Cs Pgm2 Rpl8 Hdlbp Mapk12 Hbb-b1 Snrpd2
Adsl Lrrc58 Smyd1 Nudt4 Aimp2 Cab39 Rab12 Zfand5 Dbi Vamp5 Psmd7 Aco2 Kif1c Pla2g12a Cst3 Atp5f1e Pfn2 Psmc2 Anapc5 Tango2 Rmnd5a Pkia Ybx3 Amd2 Cib2
Romo1 Acyp2 Fmc1 Psmb3 Bud31 Zfp91 Ppm1a Ndufa13 Arfgef1 Gng5 Ndufa5 Myl3 Ccdc6 Rtn2 Snx3 Ech1 Bzw2 Vegfb Lpin1 Timm13 Rnasek Ndufs5 Xpr1 Rps2 Ptp4a3
Hrc Art1 Etfa Ndufb11 Tuba8 Cnbp Ndufs3 Ndufa3 Sucla2 Ap4s1 Sypl1 Prdx5 Ndufa8 Fabp3 Psma4 Fxyd1 Ndufs1 Ndufb2 Strn3 Pdhb Rpl7a Gcsh Hspa9 Abcd3 Sdhc
Dmpk Mrfap1 Gatd3a Hspa8 Rpl5 Sdhb Rpl28 Atp5f1a Acadm Mrps17 Lamp1 Rab7 Ndufa7 Ptp4a1 Pde4dip Psmd8 Bpgm H3c14 Bmi1 Mrpl30 Atp5po Twf2 Ndufa2 Ndufab1 Rnf167
Mbnl1 Sgca Clip1 Trp53inp2 Ank Msrb1 Polr2m Ppp1cb Hba-a1 Psmd6 Sar1b Ndufb8 C2cd2 Mrps14 Lpl 4833439L19Rik Nek7 Ndufv3 Rps16-ps2 Fkbp5 Slmap Gm12693 Ogdh Mrpl23 Rps3a1
Pdcd5 Psma2 Ccng1 Idh3a Atp5f1c Arf1 Mpc2 Fhl1 Fh1 Psmb2 Ndufs2 Vapa Ndrg2 H2bc4 Cox6c Me1 Cox7a2 Coq10a Gpx4 Hadhb Cisd1 Myh7 Atf4 Ncbp2as2 Mtch2
Abhd16a Adrm1 Ilrun Coq9 Ube2l3 Chchd10 Cdc34 Park7 Sdhd Sod1 Nr1d1 Egln1 Dscaml1 Srpra Atp5mk Mrpl51 Pcbp2 Isca2 Ube2r2 Rpl27a-ps4 Pkdcc Zwint Cd164 Myom1 Uqcrc1
Mfn1 Ckmt2 Tradd Mtfr1l Uqcrq Hspe1 Nrap Banf1 Pnpla2 Bri3 Psme4 Mgst3 Ndufv2 Ankrd28 Cox6a2 Phka1 Hba-a2 Uqcrb Art3 Ndufb6 Dld Myl2 Hk2 St3gal6 Mrps21
Tomm7 Ube2g1 BC004004 Gm6570 Gm10221 Abcb4 Rpl23a Atp2a2 Alas1 Ankrd2 Crat Cebpd Myoz1 Golga4 Rpl36 Cystm1 Abcc9 Ndufs6 Ppp1r3c Pttg1 Map1lc3b Slc37a4 Immp1l Ryr1 Csrp3
Cox5b Tle5 Adss1 Ctsd Suclg1 Eif4ebp2 Rps3 Idh2 Apba3 Pptc7 Pygm Mlf1 Etfb Fth1 Samm50 Plin4 Calm1 Prdx3 Tab2 Sprr1b Tmem109 Entpd4 Tnks2 H1f2 Eif3k
Scd1 Rps27rt Rbm38 Stk40 Jtb Tcea3 Tmed4 Mknk2 Acsl1 Timm17a Rab5if Ginm1 Nr4a1 Oxct1 Bnip3 Psma6 Rps5 Slc25a11 Cox8b Atl2 Rap1gds1 Rnaset2a Psmd4 Rgcc Klhl21
Cox7a1 Cbfb Ndufb10 Rnf11 Tnnc1 Cmbl Ube2b Capn3 Gpx3 Eef2 Gys1 Ndufa6 St3gal5 Rpl13 Hikeshi Gsk3a Hadh Smpdl3a Mrps34 Eci1 Ndufc1 Timm23 Svil Higd2a Ckm
Tnnt1 Vdac3 Smyd2 Ivd Rps6ka2 Eif1 Hint1 Elob Dynll2 Ndufa11 Mapkapk2 Morf4l1 Ubl5 Cd24a Csde1 Acyp1 Erdr1x Paip2b Acaa2 Eif3j1 Cycs Snta1 Ndufa9 Sqstm1 Nrdc
Epn1 Cacna1s Ndufb9 Idh3g Ak1 Glrx3 Rpl37 Gm15772 Kpna1 Echs1 Uqcrc2 Aldh1a1 Tmem223 Psmb7 Phyh Micos10 Gaa Kmt5a Napa Wdtc1 GM19558 Phpt1 Retreg1 Fem1a Sar1a
Uqcr11 Hbb-b2 Plac9 Tnnt3 Mlycd Uqcrh Pomp Gyg1 Ubc Chchd3 Slc2a4 Ldb3 Ndufb5 Stoml2 Rpl22l1 Actn3 Mstn Bcl6 Tpm3 Ugp2 Atp5pf Cul3

Study: GSE897
